FURIN
Homo sapiens, Harmonizome dataset LINCS L1000 CMAP CRISPR Knockout Consensus Signatures

furin (paired basic amino acid cleaving enzyme). This gene encodes a member of the subtilisin-like proprotein convertase family, which includes proteases that process protein and peptide precursors trafficking through regulated or constitutive branches of the secretory pathway. It encodes a type 1 membrane bound protease that is expressed in many tissues, including neuroendocrine, liver, gut, and brain. The encoded protein undergoes an initial autocatalytic processing event in the ER and then sorts to the trans-Golgi network through endosomes where a second autocatalytic event takes place and the catalytic activity is acquired. The product of this gene is one of the seven basic amino acid-specific members which cleave their substrates at single or paired basic residues. Some of its substrates include proparathyroid hormone, transforming growth factor beta 1 precursor, proalbumin, pro-beta-secretase, membrane type-1 matrix metalloproteinase, beta subunit of pro-nerve growth factor and von Willebrand factor. It is also thought to be one of the proteases responsible for the activation of HIV envelope glycoproteins gp160 and gp140 and may play a role in tumor progression. This gene is located in close proximity to family member proprotein convertase subtilisin/kexin type 6 and upstream of the FES oncogene. Alternative splicing results in multiple transcript variants. [provided by RefSeq, Jan 2014] (NCBI Entrez Gene Database, 5045)

Link: https://ncbi.nlm.nih.gov/gene/5045
Set type: gene perturbation
Association: gene-gene associations by differential expression of gene A following perturbation of gene B
Measurement: gene expression by L1000 assay

Increased expression (248):
CD9, COQ8A, NNMT, MT1E, MMP7, ZBTB18, CLU, LY96, IL7R, PLXNB2, CHI3L1, TIMP1, ADIRF, AREG, LDOC1, MT1X, CFB, LY6E, KRT19, RNASE1, TNFAIP6, AZGP1, BASP1, MT1G, LXN,
MT1F, PDLIM4, ASS1, MB, H2BC12, TNNI2, NUPR1, GPNMB, KRT7, TST, FIS1, IFI30, IFITM1, WDR13, TACSTD2, WDR45, ZFP36L1, PPP1R3C, GAREM1, RAP1GAP2, LRRC17, PDGFRL, EXT1, PLIN2, LGALS3,
KRT18, TMEM158, CRISP3, STUB1, TSPAN4, MT1M, SERPING1, TAX1BP3, SPON2, PENK, VCAM1, TRIB2, HSPA1A, GNG11, TNNT1, ACTA1, STC2, IFITM2, JCHAIN, ACP5, LSP1, NENF, FOLR1, PDGFD, S100A6,
GAS6, TMEM176B, FPR1, IGFBP4, DEPP1, GMPR, UBE2L6, ANPEP, CTSZ, S100A8, HPN, ACOT9, GALC, BCL2L1, UROD, SERPINA1, CSRP1, MT1H, MT1HL1, DPYSL2, RAP1GAP, TMT1A, MMP3, KEAP1, DDAH1,
CPB1, POLR2I, MYBL1, QPRT, IDO1, ALCAM, MYBPC1, ADI1, CCN3, AK1, SDC4, NCF1C, LTF, DHRS2, MICAL2, IRF7, TPSAB1, RABAC1, PFKM, SAMSN1, LSM5, CAMK1, TNNC1, ORAI3, BRD3OS,
RGS4, S100A4, MCUB, COPS7A, OLFM4, CTSD, KRAS, TMEM176A, ZBTB16, RGS16, RARRES2, MYL2, VPREB1, ST6GALNAC2, ANXA4, TMPRSS4, HSPA2, CTBP2, MYL6B, BCAT2, COMP, HCFC1R1, CX3CR1, IFITM3, NADK,
APOD, ITGBL1, SLC2A3, CAMKK2, EEF1A2, SLC27A3, PDGFRA, MYBPC2, SIRT3, CCNG2, PYCARD, H2BC5, CLCN4, MDK, PLEKHA5, RRAGC, GPX1, SYT1, NUDCD3, BTF3P11, TGFBI, CTSF, RNF19B, INHBA, VPREB3,
PPDPF, H2AC6, CDKN2C, SLC1A1, VGLL4, PF4, MPST, KIAA0930, SLC20A1, HMGN3, C4BPA, PLAAT4, MT3, IRF9, PLK2, ELOB, VTCN1, CCP110, SECTM1, AGRN, CASP1, S100A13, MYH2, CDC20, RFTN1,
KRT14, AHR, KLHL41, CDKN1A, CD63, PKM, ELN, PSMB9, GALE, SLC2A6, PXDC1, NR4A1, CPA3, CLEC4A, RPA3, ALDH1L1, SLC38A1, APOLD1, PRDX2, MYL1, DNALI1, RYR1, TRIM8, SLCO4C1, AGT,
MFGE8, TNNT3, LRRC15, FAM107A, APOBEC3B, IFI35, GABRP, S100A11, TCEAL4, PLSCR1, CASP4, GBA1LP, PLEKHM1, MSRB1, IGFBP6, PEG10, ZDHHC4, PSMD2, RNPS1, IGLL1, WDTC1, PPIE, LAPTM4A

Decreased expression (250):
CHP1, AKR1B10, PRAME, ALDH1A3, KLK10, TARBP1, ME2, TSPAN7, GNAS, ATP2B4, RAB4A, ABLIM1, HACD3, ADAM28, SRSF1, TNC, PTCH1, LRP4, KLK11, BCHE, CHD7, NRN1, SCEL, SSR3, ACKR3,
SLC16A1, TPD52, HNRNPL, RPN2, AKR1C2, HOPX, ASPH, PLK1, MCOLN1, HSP90B1, ATXN1, SORBS1, ITGA6, DDX11, ACTA2, PRKDC, CEACAM1, PRG2, ZMYND11, DCTN4, CTSG, PHKA1, CD200, TPX2, KLK8,
PTPRZ1, PRKCQ, CXCL1, SLC25A5, NTS, PDE4B, IKZF1, DMD, HAL, CCL14, MECOM, DEFB1, HLTF, EIF5A, MEF2C, DPYSL3, PJA2, SRSF6, IARS1, CERS6, LCP2, FOXF1, CLIP1, ATP5F1B, RPS5,
RHCG, RANBP9, RHOA, PSMD10, ERAP2, CD34, ALDH3A1, CDA, HUWE1, MYO1B, ALDH18A1, SULT2B1, SELL, KLK7, TFDP1, BPHL, BAALC, RREB1, ITM2A, COL15A1, TRAF3, SRP72, CASP10, CS, SERTAD2,
GCNT3, GLTP, DGAT1, PRKCH, RBBP4, CXCL3, CEACAM5, DDHD2, EP400, B3GNT2, ME1, CREB3L2, TAF9B, LIG1, ACSL3, S100A7, ATRN, SMARCA1, LIMD1, SCD, BTNL8, HSPG2, SEPTIN6, CCNA2, ZNF750,
ARHGAP15, TESC, ACTG2, ABCG1, PPP1CC, UGT2B17, BCLAF1, CAMK2N1, MUC4, PLEKHA1, ACOX2, ITIH5, COG5, IMMT, VWA8, MTARC2, MALL, SHTN1, GTF2H2B, PTPN7, USP34, ASAP1, UBR5, SPRR1B, TCP1,
HNRNPH1, EIF4B, SMAD5, PDZD2, NFKBIE, RIOX2, FRS2, NPR3, AK4, KLK6, MCAM, PCDH9, PTHLH, AOC3, ACACA, NINL, ELL2, SCNN1A, DHRS9, PI3, COX15, KMT2A, AKR1C1, GANAB, TARS1,
LPP, HOXB7, PGAP1, SPRR2B, IVL, DEFB4A, ATAD2, IL36G, RGCC, CPS1, RAB25, CANX, PBX3, CAPRIN1, TGFA, TBC1D9B, NFYA, GPATCH8, SPRY1, KRT2, GCLC, WWTR1, HACD1, KPNB1, FZD3,
ELAVL1, NPM1, MCC, ATP2A2, SERPINB3, PTBP3, LAIR1, FGFBP1, STOM, NUP205, CRYBG3, VPS28, CPSF1, CASP2, KIF14, RCAN1, CHRNA3, CALML5, ABCG2, SLC25A3, NCK1, PITX1, TLK1, PAK1, VDAC2,
ZNF589, AQP4, WAC, ASF1A, PDE4D, CCND2, ARHGAP12, XIC, LCP1, ZDHHC6, SPARC, UPF2, PNN, RAB23, EDN3, RBM5, ITPRID2, TKTL1, RGS10, SNHG32, NT5DC2, RCN2, GRB10, GFI1, CDK5R1
